Organism: Rattus norvegicus
Source: Enrichr library DrugMatrix
Set type: genes differentially expressed in rat or human cells and tissues after a compound
Resource: https://ntp.niehs.nih.gov/drugmatrix/

Up-regulated or higher (339):
Ccr5, Alpk3, Dmac1, Acta1, Pccb, Tpm1, Selenop, Hrg, Ndufb8, Jam2, Cd36, Rest, Gda, Tmem82, Rpl29, S100b, Tst, Ywhag, Herpud1, Nedd4, Psmd3, Polr2c, Schip1, Pklr, Tmem141,
Slc25a20, Leng9, Cisd3, Clic5, Ppp1cb, Per1, Dapk1, Adra2b, Pcsk7, Uqcc2, Ppp3r1, Mrps25, Tmem256, Plat, Obscn, Psme1, Ldb3, Plpp7, Odc1, Asic3, Sars1, Ppp1ca, Pecr, Rock2, Prpsap2,
Neurl2, Hpn, Col5a3, Alas1, Kansl2, Sms, Sptbn1, Cops4, Ppp2ca, S100a1, Pcmtd2, Timm13, Dynll1, Mmp2, Psmc4, Acad8, Anapc2, Nipsnap1, Apoo, Mims1, Ucp2, Mrpl18, RGD1561181, Cpt1a, Prph,
Acadm, Ghdc, Pth2r, Ppm1f, Chkb, Shank3, Eif4g2, Luc7l2, Bnip1, Tmem134, Unc119, Inha, Slc6a8, Ppp4r3a, Foxa3, Mat2b, Hk1, Anxa2, Itm2c, Nptxr, Rai14, Bri3, Pcsk6, Map3k12, Vps29,
Gpc1, Pcna, Atp5pb, Anpep, Agpat1, Ehd2, Psmd11, Adamtsl4, Slc4a3, Pdk1, Sdhd, Gnb1, Sae1, Sdhb, Npc2, Coq7, Gzma, Akt1, Rps3a, Acadvl, Cdc42, Btbd2, Fh, Arhgap21, Bsg,
Adra1b, Ldhb, Popdc2, Gpx3, Slc25a3, Ctdsp1, Rangrf, Cbx6, Urod, Hhatl, Pld2, Ubqln4, Tmem223, Dhrs1, Psmb7, Hal, Ctbp1, Tob2, Gatad2b, Dusp2, Cox5a, Pip5k1c, Tor1aip1, Rps15, Bhlhe41,
Vipr1, Kmt2b, Ppp1r14c, Slc16a1, Fitm1, Jun, Gldc, Zfp330, Arid2, Pts, Fech, Ndufs7, Atp5po, Rps17, Smpd1, Fmnl1, Katnbl1, Ybx1, Wdr83os, Selenbp1, Acox1, Anxa5, Phlda3, Rheb, Cmbl,
Rpl39, C1h11orf58, Tmem41a, Naxe, Klc2, Clpp, Psmb3, Cryab, Rasl10b, Ttn, Arf5, Coa5, Phospho1, Stau1, Inhbe, Rabl6, Usp2, Eif4a1, Lamp1, Plec, Folr1, Htra1, Map2k5, Ankrd9, Hmga2,
Nlgn2, Sar1b, Btbd8, Faap24, Clk4, Itga7, Sycn, Bap1, Itgb1bp2, Papss1, Dennd4b, Khk, Tmem126a, Pgap6, Rexo2, Numb, Bola1, Rps6, Isca1, Prdx2, Capn15, Hspa8, Psmb10, Usp3, Cox17,
Bach1, Fabp4, Vps51, Rrad, Atp5mc2, Lamtor1, Fkbp1a, Flna, Tmem50a, Cox7b, Ldha, Ncoa3, Slpi, Smtn, Tafazzin, Baat, Ppp1r18, Trim63, Cox6a2, Orm1, Pnp, Depp1, Serping1, Ppp2r1b, Pitpnm1,
H1f0, Tnfsf12, Puf60, Dsp, Mrps5, Rnf114, Pmp22, Ptp4a3, Anp32e, Mag, Mfap5, Klc4, Csrp3, Tmed4, Atp1b1, Timp4, Rps11, Tpsb2, Tacr1, Tle5, Isca2, Pola2, Srsf5, Kcna2, Rxrg,
Rmnd5a, Jup, Ramp2, Gstp1, Ptpn7, Mpc1, Sert1, Pttg1ip, P4ha2, Tmem38a, Tnf, Dhrs7c, Ppp1cc, Ephx2, Mgat3, Plpp3, Arap1, Hspb6, Psmd13, Adam15, Actl6a, Sparcl1, Dpf1, Abtb2, Septin2,
Hcfc1r1, Csde1, Tmem14c, Rapsn, Mbd3, Xirp1, Slc25a4, Pabir1, Tcea3, Grik5, Chst10, Rhoa, Coq10a, Ibsp, Me3, Rpl12, Spink8, Phldb1, Nedd8, Glod5, Tmem212, Cyp1b1, Higd2a, Banf1, Ccng1,
Sh2b1, Esam, Adora3, Fbxo21, Tpt1, Pla2g5, Scn4a, Idh3g, Larp7, Samm50, Smad5, Trak2, Sgta, Fam76a

Down-regulated or lower (260):
Nme2, Casq2, Calm3, Htra3, Atp5f1d, Gabarap, Mllt6, Cdk19, Nnt, Immt, Rnasek, Cyb5a, Rab11b, Fhl1, Mrps18b, Macrod1, Tcp1, Churc1, Ndufa3, Ppfibp1, Ccl6, Gypc, Ypel3, Fhl2, Larp4b,
Bpnt1, Vegfa, Atp5mc1, Akr1a1, Idh3a, Dab2ip, Dnpep, Dusp7, Copb2, Sdcbp, Fblim1, Nfib, Hrc, Dlc1, Mrfap1, Mdh2, Cd74, Bzw2, Vdac3, Clpx, Ube2g1, Ube2b, Rbm8a, Gja1, Tspan12,
Actn2, Cs, Pcbp1, Sod1, Mrpl21, Wsb2, Gbe1, Cisd1, Grpel1, Mtm1, Rpp14, Son, Slc4a1ap, Zfp36l1, Lman1, Ankmy2, Laptm4b, Chchd3, Bckdhb, Ndufb11, Polr2f, Ndufa5, Pcca, Napa, Hnrnpm,
Marcks, Arl2bp, Ckm, Myl3, Uba2, Araf, Rcan2, Ptpn11, Ankrd13c, Txn1, Pmpca, Acaa2, Eef1b2, Timm10, Psme2, Atp5mc3, Lzts2, Mrpl42, Cox14, Prkar2a, Ldaf1, Cav1, Tagln2, Snrpb, Slc38a2,
Spop, Dnaja2, Pmm2, Sub1, Chordc1, Ugp2, Wdr1, Myadm, Mrps7, Arf4, Trappc13, Psme4, Mphosph8, Wls, Mrps35, Cd48, Anxa1, Eln, Rpsa, Tmem175, LOC685548, Chpt1, Tsc22d4, Fbxw5, Hspe1,
Irf2bpl, Rab29, Hspa5, Ppp1r3c, Adsl, Bnip2, Atad1, Esd, Acot13, Atp2b1, Cxxc5, Cox8b, Nrep, Rpl23, Hacd1, Cops9, Cfap20, Park7, Ndufb10, Mrpl30, Psma5, Ndufb5, Ndufaf8, Ccdc47, Dennd5a,
Snx5, Nexn, Rps8, Psmc1, Rab5if, Tsen34, LOC690109, Tfrc, Ndufv2, Rpl6, Timm23, Tcf4, Igfbp5, Psma4, Serbp1, Ciao2b, Btbd1, Ppp2cb, Hmgn1, Ltbp4, Cox7a2l, Tuba1b, Sh3bgr, Mrpl53, Selenoh,
Ubl3, Fam98a, Kank1, Snrnp27, Mrps16, Cdv3l1, Mtch2, Rab6a, Gdi2, Acadl, Tspan3, Rere, Mlip, Tmem147, Selenof, Gspt1, Atp5f1a, Cycs, Pacc1, Ptgr2, C1qbp, Kiaa1191, Rps10, Qki, Ltap1,
Rnf10, Sod2, Hprt1, Cdipt, Acss2, Fundc1, Nap1l4, Mrps23, Ybx3, Pgk1, Uqcrc2, Penk, Auh, Mtx2, Eef2, Sypl1, Acads, Rpl10, Sdf4, Ldhal1, Hnrnpk, Lrrc4b, Cidea, Rhot1, Marchf6,
Afg3l2, Uqcrh, Rbpms2, Klhl41, Micos10, Atp5f1c, Psma6, Bag2, Commd8, Stmn1, Lamtor2, Tbc1d2b, Cul3, Sorbs1, Sec11a, Dyrk2, Cpt1b, Mxd4, Decr1, Cdc50a, Lgalsl, Anapc5, Cstb, S100a16, Ccdc141,
Mrps12, Mrps30, Rbm39, Hadhb, Fam162a, Arl8b, Zfand6, Pnpla2, Tubb4b, Snw1

Set: Sparteine-225 mg/kg in Water-Rat-Heart-1d
